# GSE62843,GSE64371 4 V 0 FURAN MOUSE

Organism: Mus musculus
Source: Enrichr library RummaGEO DrugPerturbations 2025
Set type: genes differentially expressed after treatment with a drug or compound
Resource: https://rummageo.com/

Up-regulated or higher (1081):
Aadac, Abcb6, Abcc2, Abhd11, Abhd17a, Acaa2, Acadvl, Acbd6, Ackr3, Aco2, Acot13, Acox2, Acsl5, Acsm1, Actn4, Actr1a, Acy1, Acyp2, Adamts12, Adat3, Adck5, ADH1C, Adh4, Adh5, Adora2a,
Adrm1, Adsl, Aen, Afm, Ager, Agmat, Agpat2, Agpat3, Ahsa1, Aimp2, Aknad1, Akr1a1, Akr7a5, Alad, Aldh2, Aldh7a1, Aldoa, Ambp, Anapc13, Ang, Angptl3, Ankrd42, Anxa6, Dao, Ap1s3,
Ap2a2, Apba3, Apcs, Apex1, Apoa4, Apoc2, Apoc3, Apoc4, Apoe, Apof, Apoh, Apom, Arhgap22, Arhgap35, Arhgdia, Arhgef19, Arhgef39, Arid1a, Arid1b, Arl6ip4, Arpc3, Arpc5l, Arpp19, Asf1b, Asic3,
Asl, Asns, Aspdh, Aspscr1, Atf3, Atg101, Atg7, Atox1, Atp1a1, Atp4a, Atp5f1a, Atp5f1b, Atp5f1c, Atp5f1d, Atp5f1e, Atp5if1, Atp5mc1, Atp5mc3, Atp5me, Atp5mf, Atp5mg, Atp5mj, Atp5mk, Atp5pb, Atp5pf,
Atp5po, Atrip, Aup1, Aurkaip1, Aurkb, Aven, Avil, Avpi1, Avpr2, Azgp1, B3gnt2, Babam1, Bag6, Baiap2, Baz1a, Bcar1, Bcar3, Bckdha, Bcl7c, Bco1, Bex4, Bhmt2, Bloc1s2, Blvrb, Bmal1,
Bmp1, Bop1, Bphl, Bptf, Brca1, Brd4, Brix1, Bscl2, Bst2, Btbd2, Btk, C1qbp, C1qtnf4, C8g, Hpca, Cacnb3, Calm1, Calml4, Carmil2, Carmil3, Cars1, Cbr1, Cbr3, Cbr4, Cbs,
Ccar1, Ccdc122, Ccdc124, Ccdc69, Ccl2, Ccnb2, Ccne1, Ccng1, Ccs, Cct3, Cct4, Cct5, Cct7, Cct8, Cd2, Cd40, Cd79b, Cd83, Cdc16, Cdc20, Cdc37, Cdca5, Cdh24, Cdhr5, Cdk2ap2,
Cdk5, Cdkn1a, Cdkn3, Cds1, Cebpd, Cenpx, Cep72, Cercam, Cfap69, Cfb, Cfi, Chaf1a, Chchd1, Chchd10, Chchd5, Chd7, Chd8, Chka, Chml, Chmp2a, Churc1, Cib1, Cip2a, Cisd3, Clba1,
Clcn2, Cldn3, Cldn7, Clec3b, Clpb, Clptm1l, Clpx, Cltb, Clu, Cmtm8, Cndp2, Cnih2, Coa6, Cog2, Cog8, Col18a1, Col23a1, Col3a1, Commd3, Copb2, Cope, Cops3, Cops4, Cops5, Cops6,
Coq8a, Coro1b, Cox14, Cox4i1, Cox5a, Cox5b, Cox6a1, Cox6b1, Cox6b2, Cox6c, Cox7a2, Cox7b, Cox7c, Cox8a, Coxfa4, Cpox, Cpt2, Cpxm2, Creb3l3, Creg1, Crygn, Csnk2b, Cstb, Ctrl, Ctsd,
Ctsh, Ctsk, Ctsl, Ctsz, Cul1, Cyb5a, Cyc1, Cpn1, Cyp27a1, Cyp27b1, CYP2F1, Cyren, Dab1, Dad1, Dbi, Dcaf11, Dcdc2b, Dctn2, Dctpp1, Dcxr, Ddt, Ddx1, Ddx24, Ddx39b, Decr1,
Dennd5b, Depdc7, Deptor, Dgkz, Dhrs9, Dhx38, Disp1, Dkc1, Dnaja1, Dnajc15, Dnpep, Gpt, Dpm3, Drc1, Dtnbp1, Dtx1, Dus1l, Dusp2, Dynll1, E2f5, Ebna1bp2, Echdc3, Eci1, Ecm1, Ecsit,
Ect2, Eda2r, Edem1, Edf1, Eef1a1, Eef1b2, Eef1g, Eef2, Efr3a, Egln2, Eif1ax, Eif2b4, Eif2d, Eif3b, Eif3d, Eif3f, Eif3g, Eif3h, Eif3i, Eif3k, Eif3l, Eif4a3, Eif4g1, Eif4g3, Eif4h,
Eif5b, Elob, Eloc, Elof1, Emc4, Emc7, Emsy, Enho, Epha1, Ephx1, Ergic3, Esd, Espnl, Etfa, Etfb, Etfdh, Ethe1, Evpl, Exoc5, Ext1, F12, Fah, Fam114a2, Fam162a, Fam167a,
Fam25a, Fam32a, Fancb, Far2, Fars2, Fau, Fbp1, Fbxl6, Fbxo40, Fbxo44, Fbxw7, Fdps, Fdx2, Fetub, Fgd1, Fgf2, Fgl1, fh, Fkbp2, Fkbp8, Flad1, Fmc1, Fndc10, Foxp1, Foxred2,
Ftcd, Fth1, Fuca1, Fut2, Fxyd1, Fyb1, Gaa, Gadd45gip1, Gal3st1, Galk1, Gamt, Gapdh, Garin2, Garin5a, Gars1, Gc, Gchfr, Gclc, Gde1, Gdf9, Gfer, Galt, Gjc2, Gldc, Glo1,
Gls2, Glud1, Gm2a, Gm527, Gna11, Gnat1, Gng5, Gnl1, Gnmt, Got2, Gpaa1, Gphr, Gpr160, Gpr162, Gpr52, Gpx1, Gpx4, Gpx7, Grhpr, Grina, Gspt1, Gss, Gstk1, Gzma, Gzmm,
H2aj, Haao, Hacd2, Hacl1, Hagh, Haghl, Hal, Hax1, Hcfc1r1, Hck, Hcst, Hdgf, Hdgfl2, Hdlbp, Hgd, Hgfac, Hhipl2, Higd1a, Higd2a, Hint1, Hint2, HLA-DMB, Hnf4a, Hp, Hpd,
Hpn, Hpx, Hras, Hsd17b10, Hsd17b12, Hsd17b2, Hsd3b1, Hsp90aa1, Hsp90ab1, Hspa4, Hspa8, Hspe1, Htatip2, Dap, Ide, Idh3b, Idh3g, IFI27L2, Ifi35, Ift20, Igsf10, Igsf9, Ik, Impdh2, Inka1,
Inmt, Inpp4b, Iqcg, Irf3, Itgb1bp2, Itgb5, Itih1, Itih2, Itih4, Itpr2, Jade1, Jkamp, Jmjd8, Josd2, Kat8, Kbtbd8, Kcnab2, Kcne4, Kcnk1, Kdm7a, Kif22, Kmo, Kng1, Krt18, Krt8,
Kti12, Kyat3, Lamtor2, Lamtor4, Lap3, Larp1, Larp4b, Lax1, Lcat, Ldha, Dld, Lect2, Lemd2, Letm1, Lgals9, Lias, Lonp1, Loricrin, Lrp10, Lrpap1, Lrrc24, Lrrc59, Lrrc73, Lsr, Lta4h,
Ltbr, Ltc4s, Ly6d, Ly6e, Mad2l2, Map2k2, Gck, Mapkapk2, Mapkapk5, Marchf5, Mars1, Mbd3, Mbl2, Mcrip2, Mdh1, Mdh2, Mdk, Mea1, Mecr, Mettl1, Mex3d, Mfap2, Mgll, Mgmt, Mib2,
Mif, Mix23, Mkln1, Mknk2, Mmp11, MMP23B, Mmp24, Mocos, Mocs2, Mogat2, Mpc2, Mpnd, Mpst, Mrap, Mrpl12, Mrpl14, Mrpl16, Mrpl17, Mrpl19, Mrpl2, Mrpl27, Mrpl34, Mrpl35, Mrpl37, Mrpl38,
Mrpl39, Mrpl4, Mrpl42, Mrpl43, Mrpl45, Mrpl46, Mrpl52, Mrpl53, Mrpl54, Mrpl58, Mrps12, Mrps16, Mrps18b, Mrps18c, Mrps21, Mrps24, Mrps26, Mrps5, Mrps7, Mrto4, Msc, Msl1, Msrb1, Mst1r, Mtfr2,
Mthfd1, Mthfs, Mto1, Mvb12a, Mvk, Mxd4, Mybbp1a, Mycbp2, Myl6, Myl6b, Nmi, Myo1h, Naa38, Nagk, Naprt, Naxd, Naxe, Ncaph, Ndufa1, Ndufa11, Ndufa12, Ndufa13, Ndufa3, Ndufa5, Ndufa6,
Ndufa7, Ndufa8, Ndufa9, Ndufab1, Ndufb1, Ndufb10, Ndufb11, Ndufb6, Ndufb7, Ndufb8, Ndufb9, Ndufc2, Ndufs2, Ndufs3, Ndufs4, Ndufs5, Ndufs6, Ndufs7, Ndufs8, Ndufv3, Nedd8, Nek6, Nelfe, Nfib, Nhp2,
Ninj1, Nkx3-1, Nmb, Nmt1, Nnmt, Nop58, Npb, Nr0b2, Nrp1, Nsa2, Nsfl1c, Nsrp1, Nt5m, Nubp1, Nudc, Nudt9, Nup50, Oaz1, Odc1, Oip5, Omd, Opn3, Or10a4, Or6k2, Osgin1,
Ost4, Otub2, P3h4, Pabpc4, Pabpn1, Pagr1a, Pah, Paip2, Pak1ip1, Park7, Parl, Pax5, Pcdhgb4, Pcyt2, Pdgfa, Pdxp, Pecr, Pemt, Pes1, Pex16, Pex39, Pfdn6, Pfkl, Pgd, Pgk1,
Phb2, Phf5a, Phlda3, Phyh, Pigq, Pih1d1, Pik3ca, Pink1, Pla2g4a, Plbd1, Plg, Plk1, Plpp7, Plppr3, Plxnb1, Plxnb2, Pmel, Pnpo, Pold1, Polg, Polr1d, Polr1g, Rbp4, Polr2e, Polr2f,
Polr2i, Polr2l, Polr3h, Polrmt, Pon1, Pop5, Ppa1, Ppdpf, Ppia, Ppib, Ppp1r9b, Ppp2r5c, Prag1, Prc1, Prdx2, Prdx3, Prdx4, Prdx5, Preb, Prelid1, Prkar2a, Prmt2, Proc, Prodh2, Prox2,
Prpf19, Prrt3, Prxl2b, Psd, Psma1, Psma3, Psma5, Psma6, Psma7, Psma8, Psmb1, Psmb3, Psmb4, Psmb5, Psmb6, Psmb8, Psmc1, Psmc2, Psmc3, Psmc4, Psmd1, Psmd12, Psmd13, Psmd3, Psmd8,
Psme1, Psme2, Psme4, Ptpmt1, Ptprd, Puf60, Pxmp2, Qars1, Rabac1, Rack1, Rad54b, Rad9b, Raf1, Raly, Rarres2, Rasal1, Rbm42, Rbp1, Rcan1, Rd3, Rdh5, Rec114, Rec8, Recql4, Reep1,
Reep6, Relt, Rep15, Rex1bd, Rfxap, Rhoh, Rin1, Ripk3, Rmdn1, Rmnd1, Rnaseh2c, Rnasek, Rnf19a, Rnf207, Rnf223, Romo1, Rpl10a, Rpl11, Rpl13, Rpl13a, Rpl14, Rpl15, Rpl17, Rpl18, Rpl18a,
Rpl19, Rpl22l1, Rpl23a, Rpl24, Rpl26, Rpl27, Rpl28, Rpl29, Rpl3, Rpl31, Rpl32, Rpl34, Rpl36, Rpl36a, Rpl36al, Rpl37a, Rpl38, Rpl39, Rpl4, Rpl41, Rpl6, Rpl7, Rpl7a, Rpl8, Rplp0, Rplp1,
Rpp21, Rps10, Rps11, Rps14, Rps15, Rps16, Rps17, Rps18, Rps19, Rps2, Rps25, Rps26, Rps27a, Rps27l, Rps28, Rps29, Rps3, Rps4x, Rps5, Rps6, Rps7, Rps8, Rps9, Rpsa, Rrbp1,
Rrp1, S100a10, S100a6, Samd11, Samd4b, Sarm1, Sars1, Saxo6, Sbsn, Scfd1, Scrn2, Scyl1, Sdhb, Sec13, Sec23b, Sec61b, Sec61g, Sec62, Sem1, Serpina10, Serpinc1, Serpind1, Serpinf1, Serping1, SGO2,
Sgpp2, Sh3gl2, Shb, Shisa4, Ska3, Skic8, Sla2, Slamf8, Slc12a8, Slc13a4, Slc22a7, Slc23a3, Slc25a28, Slc25a3, Slc25a5, Slc27a5, Slc2a6, Slc35b1, Slc39a5, Slc51b, Slc67a1, Slc6a13, Smarca4, Smdt1, Smim24,
Snd1, Snf8, Snrpd2, Sobp, Son, Spag5, Spata6, Spatc1l, Spcs2, Sqor, Srek1ip1, Srms, Srp14, Srpk3, Srsf2, Srxn1, Ssr4, Ssu72, Stard10, Stc2, Stip1, Stk16, Stk4, Stx18, Suclg1,
Sult1a1, Supt4a, Supv3l1, Surf4, Syvn1, Taf9b, Tars1, Tas1r2, Tbc1d7, Tbrg1, Tbrg4, Tcea3, Tcf25, Tchh, Tecr, Tekt2, Tent5a, Tff3, Tgfbrap1, Themis, Thnsl2, Thoc7, Timm13, Timm50, Timm8b,
Tinagl1, Tincr, Tm2d3, Tm4sf4, Tm6sf2, Tmbim4, Tmed5, Tmem126a, Tmem147, Tmem160, Tmem200b, Tmem205, Tmem214, Tmem223, Tmem234, Tmem237, Tmem240, Tmem250, Tmem256, Tmem259, Tmem266, Tmem276, Tmem37, Tmem97, Tmt1b,
Tnfrsf12a, Tnfrsf18, Tnfrsf4, Tnrc6a, Top1mt, Trh, Trim28, Trmt1, Trpc4ap, Trpt1, Trpv1, Tsacc, Tsc2, Tshz1, Tsn, Tspan4, Tspan8, Tspo, Tspyl4, Tssc4, Tst, Ttc36, Ttc39a, Ttyh2, Tuba1b,
Tuba1c, Tuba8, Tubb2a, Tubb4b, Tubg1, Tufm, Twist1, Txn1, Txndc5, Txnl1, Txnrd2, U2af1, Ube2l3, Ube2r2, Ubn2, Uchl5, Uqcc2, Uqcr10, Uqcrb, Uqcrc1, Uqcrc2, Uqcrfs1, Uqcrh, Uqcrq, Usp10,
Vars1, Vcan, Vcp, Vkorc1, Vps53, Vtn, Wbp1, Wdr12, Wdr18, Wdr74, Wfikkn1, Wnt9a, Wwc1, Wwp2, Zan, Zbtb12, Zbtb20, Zbtb32, Zbtb47, Zbtb7a, Zfp296, Zfp385c, Zfp428, Zfp618, Zgrf1,
Zkscan4, ZNF35, ZNG1A, Znhit1, Zranb1

Down-regulated or lower (720):
A1cf, Abcc6, Abhd14b, Abhd17c, Abhd2, Abi1, Abl1, Acaca, Acacb, Aco1, Acsf2, Acsl1, Actb, Adam17, Add3, Adgrl1, Adh7, Adi1, Adk, Adra1b, Adra1d, Adrb3, Afmid, Agrn, Akap1,
Akap11, Akap8, Aldh6a1, Alg11, Alkbh5, Alyref, Amer2, Amotl2, Ank2, Ankmy2, Ankrd27, Ankrd46, Ankrd52, Anks4b, Anp32a, Anxa11, Apba2, Aplp2, App, Aqp7, Arap2, Arap3, Arf3, Arf5, Arf6,
Arhgap29, Arl5b, Arl6ip1, Arl8a, Arnt, Aspg, Asph, Atf7, Atf7ip, Atg4c, Atp1b1, Atp2a2, Atp2c1, Atp6ap1, Atp8b1, Atrx, Atxn7l3b, B3galnt2, Baat, Bace1, Bag4, Bckdhb, Bcl2l2, Bgn, Bhlhe40,
Bhlhe41, Bmp2k, Bnip3, Bora, Bpifc, Bsg, Btnl9, C2cd3, Ca12, Ca5b, Cachd1, Cacna2d3, Cacna2d4, Cacng4, Calb1, Calcoco1, Calr, Camk2n1, Canx, Capn12, Carf, Ca3, Cask, Castor2, Cblb,
Cbx5, Ccdc184, Ccdc47, Ccni, Ccnt1, Ccpg1, Cd1d1, Cd274, Cd300lg, Cd38, Cd44, Cd81, Cdc42, Cdk13, Cdk15, Cdk20, Cdk4, Cdo1, Ceacam20, Cebpa, Cebpb, Cecr2, Celf1, Cenpc1, Cep152,
Cep164, Cept1, Cfap65, Cfl1, Cflar, Chp1, Chpt1, Cimip3, Clcn7, Clec9a, Clmn, Cnot12, Col14a1, Col6a1, Colec10, Coq10b, Cpeb3, Crip2, Crtap, Cstf2t, Ctif, Ctnnd1, Cxcl12, Cyb5d1, Cyp46a1,
Cyp4v3, D2hgdh, Daam1, Dazap2, Dcaf6, Dcbld1, Dcbld2, Ddx17, Ddx5, Decr2, Degs1, Dennd1b, Dgkh, Dhdh, Dhtkd1, Dio2, Dipk1c, Dixdc1, Dkk2, Dlec1, Dlg1, Dlgap1, Dlx6, Dnase1l3, Dock10,
Dok5, Dppa2, Dsg2, Dtx3l, Dusp11, Dusp7, Dynll2, Ebag9, Echdc1, Echs1, Efcab14, Ehd3, Ehmt1, Eif2a, Eif4b, Eif4e3, Eif4ebp2, Elf2, Elk4, Elovl2, Elovl5, Emc1, Eomes, Epb41, Epha5,
Erlin1, Esyt2, Etnk1, F11r, F2r, F9, Fads3, Fam120a, Fan1, Fbxl20, Fbxo21, Fbxo3, Fchsd2, Ferry3, Ffar1, Fgf15, Fgf9, Fgfr3, Fhl3, Fign, Fkbp1a, Fmo4, Fn3krp, Fnbp1, Fnip2,
Foxj3, Foxk1, Frrs1l, Furin, Rufy3, Fyco1, Fzd8, Gab1, Gabarap, Gabbr2, Galnt17, Ganab, Garnl3, Gatd1, Gdi1, Gfra2, Ghdc, Ghrl, Glt1d1, Glul, Gnaz, Gnpda1, Gpbp1l1, Gpcpd1, Gpr146, Gpr149,
Gpr157, Gpr37, Gprc5c, Gramd1c, Grm1, Gsk3a, Gtf2a1, Gulp1, Gsr, Gxylt2, H1f0, Habp2, Hace1, Hibadh, Hjurp, Hlcs, Hmga2, Hmgb1, Hnf4g, Hnrnph1, Hnrnpl, Hnrnpr, Hnrnpul1, Hp1bp3, Hs6st1,
Hsd17b6, Hsd17b7, Hsf2, Huwe1, Hykk, Hyou1, Ido2, Ids, Ift80, Igf2bp2, Igfbp3, Igfbp4, Ikbkb, Il23a, Il6st, Inpp1, Insr, Iqgap2, Irf2bpl, Isoc1, Itga4, Itgb1, Bri3, Itpk1, Itpkb,
Itpr1, Itpripl1, Jak1, Jund, Kat6a, Katnip, Kazald1, Kcna2, Kcnh7, Kctd14, Kdelr1, Kdm5c, Kdr, Khsrp, Klf10, Klhdc7a, Klhl24, Klhl33, Klhl9, Klkb1, Kmt2d, Kmt5b, Lamp1, Laptm4a, Larp4,
Lbh, Leng8, Leng9, Lfng, Lgr4, Lhx5, Lnpep, Lonrf1, Lratd1, Lrit1, Lrpprc, Lrrc14b, Lrrc19, Lrrc3, Lrrc7, Lsm6, Luc7l2, Mageh1, Malt1, Man1a, Map2k6, Map2k7, Map3k13, Map3k5, Marcks,
Marf1, Masp1, Mbnl1, Mc1r, Mcc, Mdm4, Megf11, Mertk, Mfsd1, Mga, Mgam, Midn, Mink1, Mip, Mlf2, Mmd, Mmp16, Mon1b, Mospd3, Mpdz, Mtmr4, Mtss1, Mxi1, Myadm, Myh9, Mylip,
Mylk, Myo10, Myo5a, Myo6, Myoz3, N4bp2, N4bp2l1, Nav2, Nbeal1, Ncoa3, Ndrg2, Ndst1, Nek4, Nfat5, Nfatc2ip, Nfe2l1, Nfix, Nin, Nol6, Nop9, Npffr1, Nr1i3, Sf1, Nrbp2, Nrgn,
Nrn1, Ntrk2, Nvl, Nyap2, Oaf, Ocrl, Ogt, Oit3, Optn, Or10g6, OR12D3, Or6a2, Oscp1, Ostn, Otud4, P2rx4, P2ry4, P4ha2, Paip1, Pak2, Pan3, Pank1, Pank3, Paqr9, Pced1b,
Pcgf3, Pck1, Pcmtd2, Pcsk6, Pcyox1l, Pcyt1a, Pde2a, Pde6a, Pde7b, Pdk2, Pdzd7, Pdzk1, Pecam1, Pgap1, Phex, Phf21a, Phkg1, Phrf1, Pik3c2a, Pik3r3, Pirt, Pitpnm2, Pkib, Pklr, Pkn1,
Plbd2, Plcg1, Plekha6, Plekhg3, Plekho2, Plp1, Plppr4, Pls3, Pm20d1, Pnn, POM121C, Pou1f1, Pou3f3, Ppara, Ppfia1, Ppm1b, Ppm1k, Ppp1r16b, Ppp1r2, Ppp1r7, Ppp2r3a, Ppp6r2, Prdm9, Prex2, Prnp,
Pros1, Prpf39, Prps2, Prr15, Prune2, Psd3, Ptch1, Ptgs1, Ptk2b, Ptms, Ptp4a3, Pxn, Pycr1, Pygo1, R3hdm2, R3hdm4, Rab11b, Rab1b, Rab21, Rab33b, Rab5b, Rabgap1, Rapgef4, Rarres1, Rasal2,
Rbbp4, Rbfox2, Rbm39, Rbpms2, Rdx, Repin1, Rere, Retreg1, Retreg2, Retreg3, Rfx3, Rgn, Rgs17, Rgs5, Rhoa, Rhot2, Rhpn2, Ric3, Rida, Rigi, Rimbp2, Rin2, Rmnd5a, Rnd1, Rnf125,
Rnf141, Rnf20, Rnf6, Rorb, Rsl24d1, Runx1t1, S100pbp, Samd12, Samtor, Scamp1, Scfd2, Scnn1a, Scrn1, Sec61a1, Selenow, Sema4g, Sema6a, Sepsecs, Septin2, Sf3b1, Sft2d2, Sfta2, Sfxn3, Shank1, Shh,
Six1, Skp1, Slc10a5, Slc12a2, Slc12a7, Slc12a9, Slc16a7, Slc17a2, Slc17a8, Slc1a2, Slc1a3, Slc22a3, Slc23a2, Slc25a20, Slc25a37, Slc25a42, Slc25a51, Slc2a3, Slc2a5, SLC35E2B, Slc38a4, Slc38a6, Slc40a1, Slc6a5, Slc6a6,
Slc7a13, Slc7a2, SLCO1B3, SLX1A, Smarca2, Smarcb1, Smg1, Smg7, Smpx, Snap91, Socs4, Sod3, Sorl1, Sp1, Sp100, Sparc, Spata13, Spats1, Spint2, Spock2, Spry2, Srgap2, Srpk2, Srrm2, Srsf12,
Srsf6, Ssh2, St13, St3gal4, St6gal1, St8sia1, St8sia4, Stab2, Stard5, Stard7, Stard8, Stc1, Steep1, Stk38, Stox2, Stx11, Stx7, Stxbp6, Sulf2, Suox, Svil, Syn3, Taok3, Tardbp, Tasor,
Tbata, Tbc1d32, Tbl1xr1, Tbx18, Tcf20, Tead3, Tef, Tet2, Tet3, Tfb1m, Tgfb3, Tgfbr3, Thrap3, Timm10b, Tlcd4, Tlk1, Tmed2, Tmem117, Tmem175, Tmem254, Tmem47, Tmem86b, Tmem87a, Tmx3, Tnfaip8l1,
Tnfsf10, Tns3, Tom1l2, Tomm40l, Tor1aip2, Tra2a, Tram2, Trank1, Trerf1, Trim67, Trmt10a, Tsc22d3, Tspan12, Tspan7, Ttc14, Ttc39b, Ttc7, Ttc9b, Tug1, Tulp1, Tut7, Txlna, Ube2h, Ubp1, Ubxn7,
Ucp2, Ulk3, Upp2, Uri1, Uroc1, Usp4, Vamp2, Vasp, Vegfa, Vgll4, Vps39, Vps50, Vwa5b2, Wdr37, Wfdc13, Wnt2, Wsb1, Wtap, Xiap, Xpo4, Xylb, Yipf6, Ylpm1, Ypel3, Ywhaz,
Zbtb18, Zbtb37, Zbtb43, Zbtb44, Zc3h11a, Zeb2, Zfand6, Zfhx4, Zfp207, Zfp36l2, Zfp652, ZNF3, ZNF395, ZNF397, ZNF582, ZNF791, Znrf3, Zscan26

Study: GSE62843, GSE64371
